SBI-0640756_Hs 766T
Homo sapiens, Harmonizome dataset Tahoe Therapeutics Tahoe 100M Perturbation Atlas

SBI-0640756 perturbation in Hs 766T cell line (Tahoe Therapeutics)

Set type: drug perturbation
Association: gene-drug perturbation associations by differential expression of gene following drug perturbation
Measurement: gene expression by RNA-seq

Increased expression (100):
- TIMP3 (TIMP metallopeptidase inhibitor 3)
- STC1 (stanniocalcin 1)
- HLA-B (major histocompatibility complex, class I, B)
- INTS6 (integrator complex subunit 6)
- ENO1 (enolase 1)
- PRRC2C (proline rich coiled-coil 2C)
- LOC112694756 (uncharaterized LOC112694756)
- EIF1 (eukaryotic translation initiation factor 1)
- PTMA (prothymosin alpha)
- SQSTM1 (sequestosome 1)
- ATF4 (activating transcription factor 4)
- MPRIP (myosin phosphatase Rho interacting protein)
- RPL4 (ribosomal protein L4)
- EGR1 (early growth response 1)
- RPS27A (ribosomal protein S27a)
- RPS12 (ribosomal protein S12)
- GOLGB1 (golgin B1)
- PDLIM5 (PDZ and LIM domain 5)
- HIVEP1 (HIVEP zinc finger 1)
- HSPA5 (heat shock protein family A (Hsp70) member 5)
- SMAD3 (SMAD family member 3)
- GPATCH2L (G-patch domain containing 2 like)
- PPP1R15A (protein phosphatase 1 regulatory subunit 15A)
- RRBP1 (ribosome binding protein 1)
- HLA-A (major histocompatibility complex, class I, A)
- HIVEP2 (HIVEP zinc finger 2)
- MEGF6 (multiple EGF like domains 6)
- RPS3 (ribosomal protein S3)
- DSCAM (DS cell adhesion molecule)
- RPL13A (ribosomal protein L13a)
- SPINK5 (serine peptidase inhibitor Kazal type 5)
- ACTN1 (actinin alpha 1)
- TJP1 (tight junction protein 1)
- RPL26 (ribosomal protein L26)
- ZSWIM6 (zinc finger SWIM-type containing 6)
- ABL2 (ABL proto-oncogene 2, non-receptor tyrosine kinase)
- EXT1 (exostosin glycosyltransferase 1)
- ACTG1 (actin gamma 1)
- NRIP1 (nuclear receptor interacting protein 1)
- FAM107B (family with sequence similarity 107 member B)
- LRRFIP1 (LRR binding FLII interacting protein 1)
- RPL37 (ribosomal protein L37)
- VMP1 (vacuole membrane protein 1)
- YWHAB (tyrosine 3-monooxygenase/tryptophan 5-monooxygenase activation protein beta)
- RAI14 (retinoic acid induced 14)
- DLGAP4 (DLG associated protein 4)
- EIF2S2 (eukaryotic translation initiation factor 2 subunit beta)
- SMG1 (SMG1 nonsense mediated mRNA decay associated PI3K related kinase)
- BRD4 (bromodomain containing 4)
- AKAP9 (A-kinase anchoring protein 9)
- NAV2 (neuron navigator 2)
- GOLGA3 (golgin A3)
- RPL30 (ribosomal protein L30)
- THBD (thrombomodulin)
- ANKRD11 (ankyrin repeat domain 11)
- KDM3A (lysine demethylase 3A)
- TMSB10 (thymosin beta 10)
- CYTH3 (cytohesin 3)
- IFI6 (interferon alpha inducible protein 6)
- JUN (Jun proto-oncogene, AP-1 transcription factor subunit)
- CAP1 (cyclase associated actin cytoskeleton regulatory protein 1)
- RBM25 (RNA binding motif protein 25)
- SEMA4A (semaphorin 4A)
- TLN1 (talin 1)
- RPL37A (ribosomal protein L37a)
- HSP90AA1 (heat shock protein 90 alpha family class A member 1)
- RPS2 (ribosomal protein S2)
- TRIM38 (tripartite motif containing 38)
- TM4SF1 (transmembrane 4 L six family member 1)
- HNRNPH1 (heterogeneous nuclear ribonucleoprotein H1)
- WNT2B (Wnt family member 2B)
- ARIH1 (ariadne RBR E3 ubiquitin protein ligase 1)
- PRPF6 (pre-mRNA processing factor 6)
- FTL (ferritin light chain)
- TPM4 (tropomyosin 4)
- CSTB (cystatin B)
- ZMIZ1 (zinc finger MIZ-type containing 1)
- IRAK2 (interleukin 1 receptor associated kinase 2)
- SCD (stearoyl-CoA desaturase)
- HERC4 (HECT and RLD domain containing E3 ubiquitin protein ligase 4)
- RPS14 (ribosomal protein S14)
- AKAP12 (A-kinase anchoring protein 12)
- RABGEF1 (RAB guanine nucleotide exchange factor 1)
- TPT1 (tumor protein, translationally-controlled 1)
- SLC35F3 (solute carrier family 35 member F3)
- IGF2 (insulin like growth factor 2)
- FXYD5 (FXYD domain containing ion transport regulator 5)
- SRRM2 (serine/arginine repetitive matrix 2)
- BBS9 (Bardet-Biedl syndrome 9)
- RPS27 (ribosomal protein S27)
- TPR (translocated promoter region, nuclear basket protein)
- MAPK8 (mitogen-activated protein kinase 8)
- RPS15A (ribosomal protein S15a)
- RPS8 (ribosomal protein S8)
- ABTB2 (ankyrin repeat and BTB domain containing 2)
- MARCKS (myristoylated alanine rich protein kinase C substrate)
- H1-0 (H1.0 linker histone)
- SIK3 (SIK family kinase 3)
- EIF4H (eukaryotic translation initiation factor 4H)
- RPL36 (ribosomal protein L36)

Decreased expression (100):
IL1RAPL1, GAPDH, MYOF, CLU, DPYD, RICTOR, ITGA6, FOXO1, ZC3HAV1, GPRC5A, MSN, POTEF, DDX60L, CD44, NAMPT, FOXP1, NR3C1, DSTN, MBNL1, IFIT2, NRG1, LGR4, CAV1, CUL4B, RIN2,
SULF1, FLNB, PDIA3, NFAT5, NUCKS1, FNDC3A, MAML2, LNPEP, CD55, ASAP1, CYB5R3, CEMIP, ALDH3A1, PPP1R12B, PTPN13, HSPG2, RBFOX2, MEF2A, MTSS1, SAMD9, PDLIM1, ZMYND8, KDM6A, NEK7, TMEM165,
ADAM10, RPL21, IBTK, TOP2A, CAPZA1, ADAMTS6, TXNIP, GRB10, DDX60, MBNL2, YWHAZ, IFIT3, KTN1, TRIO, APLP2, REV3L, NFIA, AOPEP, FUT8, UBE2H, MYO10, MRPS6, PLAT, WASF2, HSD17B2,
ZNF292, COL17A1, S100A10, COL4A5, SMARCA1, ACSL3, SEMA5A, EPB41L1, ERAP2, AVL9, PLEKHA1, UBA6, UBE2V1, NAB1, HERC3, SKIC3, XPO1, CDC42BPA, FCHSD2, FOSL1, DENND4C, ADAM17, CD99, PPDPF, ETS1
